Organism: Homo sapiens
Source: Enrichr library LINCS L1000 Chem Pert
Set type: genes differentially expressed after treatment with a drug or compound
Resource: https://clue.io/

Up-regulated or higher (93):
- ACSBG1 (acyl-CoA synthetase bubblegum family member 1)
- AGER (advanced glycosylation end-product specific receptor)
- AHCYL2 (adenosylhomocysteinase like 2)
- ANAPC5 (anaphase promoting complex subunit 5)
- ANGPT2 (angiopoietin 2)
- APOA1 (apolipoprotein A1)
- APOBEC3A (apolipoprotein B mRNA editing enzyme catalytic subunit 3A)
- APOBEC3B (apolipoprotein B mRNA editing enzyme catalytic subunit 3B)
- ARHGAP19 (Rho GTPase activating protein 19)
- ARHGAP22 (Rho GTPase activating protein 22)
- ARID1A (AT-rich interaction domain 1A)
- ART3 (ADP-ribosyltransferase 3 (inactive))
- ASAP2 (ArfGAP with SH3 domain, ankyrin repeat and PH domain 2)
- ATP6V0C (ATPase H+ transporting V0 subunit c)
- B9D2 (B9 domain containing 2)
- BDH2 (3-hydroxybutyrate dehydrogenase 2)
- BIK (BCL2 interacting killer)
- CALU (calumenin)
- CCDC92 (coiled-coil domain containing 92)
- CCL17 (C-C motif chemokine ligand 17)
- CCND2 (cyclin D2)
- CD55 (CD55 molecule (Cromer blood group))
- CDK10 (cyclin dependent kinase 10)
- CDKN2A (cyclin dependent kinase inhibitor 2A)
- CHD5 (chromodomain helicase DNA binding protein 5)
- CHERP (calcium homeostasis endoplasmic reticulum protein)
- CLCN4 (Cl-/H+ antiporter 4)
- CLDN7 (claudin 7)
- COPZ1 (coat protein complex I subunit zeta 1)
- CYP1A2 (cytochrome P450 family 1 subfamily A member 2)
- DDX28 (DEAD-box helicase 28)
- DNTTIP2 (deoxynucleotidyltransferase terminal interacting protein 2)
- DPT (dermatopontin)
- DTNA (dystrobrevin alpha)
- DUOX2 (dual oxidase 2)
- E2F3 (E2F transcription factor 3)
- ELK3 (ETS transcription factor ELK3)
- EPS15 (epidermal growth factor receptor pathway substrate 15)
- ERBB3 (erb-b2 receptor tyrosine kinase 3)
- ESD (esterase D)
- ETV2 (ETS variant transcription factor 2)
- EXT1 (exostosin glycosyltransferase 1)
- GRID2 (glutamate ionotropic receptor delta type subunit 2)
- GSTM1 (glutathione S-transferase mu 1)
- HAVCR1 (hepatitis A virus cellular receptor 1)
- HAX1 (HCLS1 associated protein X-1)
- HBB (hemoglobin subunit beta)
- HSPG2 (heparan sulfate proteoglycan 2)
- HUS1 (HUS1 checkpoint clamp component)
- ID4 (inhibitor of DNA binding 4)
- IDH2 (isocitrate dehydrogenase (NADP(+)) 2)
- IL17RC (interleukin 17 receptor C)
- ITGB3 (integrin subunit beta 3)
- KCNJ3 (potassium inwardly rectifying channel subfamily J member 3)
- KIRREL1 (kirre like nephrin family adhesion molecule 1)
- KNL1 (kinetochore scaffold 1)
- KRT6B (keratin 6B)
- LDHC (lactate dehydrogenase C)
- LDLRAP1 (low density lipoprotein receptor adaptor protein 1)
- LEPR (leptin receptor)
- LMF2 (lipase maturation factor 2)
- LOX (lysyl oxidase)
- LOXL1 (lysyl oxidase like 1)
- LRP3 (LDL receptor related protein 3)
- MAP2K2 (mitogen-activated protein kinase kinase 2)
- MEIS3P1 (Meis homeobox 3 pseudogene 1)
- MSX1 (msh homeobox 1)
- MT1G (metallothionein 1G)
- MTMR7 (myotubularin related protein 7)
- NBR1 (NBR1 autophagy cargo receptor)
- NCR3 (natural cytotoxicity triggering receptor 3)
- NEU2 (neuraminidase 2)
- NOX4 (NADPH oxidase 4)
- NR2F6 (nuclear receptor subfamily 2 group F member 6)
- NUBP2 (NUBP iron-sulfur cluster assembly factor 2, cytosolic)
- PKP3 (plakophilin 3)
- PMP22 (peripheral myelin protein 22)
- PMPCA (peptidase, mitochondrial processing subunit alpha)
- PNLIPRP2 (pancreatic lipase related protein 2 (gene/pseudogene))
- PPP3CB (protein phosphatase 3 catalytic subunit beta)
- PRPF18 (pre-mRNA processing factor 18)
- PTMA (prothymosin alpha)
- RABL6 (RAB, member RAS oncogene family like 6)
- RARB (retinoic acid receptor beta)
- SCYL3 (SCY1 like pseudokinase 3)
- SEC61B (SEC61 translocon subunit beta)
- SERPINA1 (serpin family A member 1)
- SHC1 (SHC adaptor protein 1)
- SPACA9 (sperm acrosome associated 9)
- ST3GAL6 (ST3 beta-galactoside alpha-2,3-sialyltransferase 6)
- TBXA2R (thromboxane A2 receptor)
- TM4SF1 (transmembrane 4 L six family member 1)
- ULK2 (unc-51 like autophagy activating kinase 2)

Down-regulated or lower (107):
SOX11, MAMLD1, ZNF451, PAK6, PHGDH, ARIH2, DICER1, CHD3, NUDT21, PPP1R14B, LSM14A, JMJD6, CREB1, PLPP1, HIKESHI, CTNND1, DECR1, FBXO11, SMNDC1, COPS8, ARHGAP32, CBFB, ABHD17A, CYP4A11, SLC25A14,
CCHCR1, FSCN1, BTG3, NALF2, COPB2, PLXNA1, DSN1, CUL4B, COPS7B, ELF5, CASP3, ALDOC, WASHC5, FLT1, CALM1, AGK, TFDP1, DSP, ZSWIM1, KXD1, FTCD, NRG1, CYP2C9, GPR161, ARG2,
TMEM97, ABCF1, ARRB2, CALML4, DDX19A, CARMIL1, ZNF586, IPO13, HROB, SMIM8, CD3G, AUP1, NRIP3, ST7, LHX1, JADE2, APOBR, ARID5B, ACAT1, GALNT11, RPL18, CCDC33, DEGS1, TRPM3, ATP6V1D,
EML3, DCP1A, GPD2, BCAR3, OXA1L, ANKRD36BP2, C2CD2, GNPDA1, FLNA, EZH1, GUF1, NUSAP1, FKBP4, MNAT1, RAB11B, DNAJA3, STAT5B, MYL9, HOXB8, CCDC40, RFC2, ARAP2, CIAO3, CABIN1, BAD,
CNOT4, CD4, ELK4, ATP2C1, SLC19A4P, ALDH4A1, ADAM10

Gene list: CPC015 MCF7 24H-epirubicin hydrochloride-10.0
